# Memantine

Organism: Homo sapiens
Source: Enrichr library LINCS L1000 Chem Pert Consensus Sigs
Set type: genes differentially expressed after treatment with a drug or compound
Resource: https://maayanlab.cloud/sigcom-lincs/#/Download

Up-regulated or higher (249):
ASS1, POU2AF1, OAT, CFD, NDNF, CRYAB, BANF1, SMPDL3A, SERPINI1, SFTPB, NID2, P3H2, GPX1, AGR2, KRT7, PHKA1, S100A14, EIF1AX, KLHL21, IKZF1, DOCK9, MYOF, TMEM176B, NAXD, MSRB2,
KCNJ16, VSNL1, SFTPD, PTN, EPN2, DRC9, MAP7, TSPAN5, RCAN2, CPS1, KRAS, EHD3, IGLL1, GSTT1, FAIM, CHST2, BMI1, CEP70, CDC20, TSPAN8, CHEK1, ECHDC3, KIF20A, PITX1, LRRC47,
NR3C1, KRT5, GSTP1, HOXA10, E2F2, JAG2, IGF2BP3, CRNN, PER1, SMAGP, AREG, SLC1A3, CWH43, E2F8, MAB21L1, TRIP6, MET, DIRAS3, TMT1A, HACD3, SORBS3, GTPBP8, BAALC, CRYBG1, PGC,
MRPS2, PCDH9, PBK, TM4SF1, EREG, NLRP2, COG5, NFKBIA, NKX2-1, TACC2, TCTA, IVD, IL15, BIK, CACNA2D2, CA4, EIF5B, EIF2S3, NR2F1, NEK3, MUC1, CACNA1D, PTGES, ALDH1A1, ADM,
BBOX1, LGALS3, ADD3, CYP24A1, NMU, COL4A3, SPINK5, KRT15, BCAT2, COL4A5, AQP4, GPSM2, COPS7A, MT1M, AQP3, SLC16A4, STEAP3, BPHL, MAGEB2, CLCA4, EFNA1, ITGA8, SFRP1, PUF60, PLAGL1,
POLR2J2, NIPAL3, TSPAN1, SERPINB6, KRT81, NEBL, CDH18, TOP2A, IMPA2, LYN, NRN1, MYO5C, PKP3, COL1A2, PADI2, ZBTB38, PLEKHJ1, KANK1, LAMP3, NEK2, SCNN1A, PILRB, GALNT11, SMARCA2, SPARCL1,
NPRL2, BASP1, SUV39H1, DLGAP5, AKAP1, DSP, PAN2, PER2, CHL1, CKB, PPL, SERPINB5, NUP210, ERLIN2, GJA1, PMM1, F3, EFNB2, SEC14L2, FKBP5, ME2, CLDN8, BHLHE41, KLF4, RAB25,
FAM107A, WEE1, TMPRSS2, GALNT7, ZIC1, CD151, SH2B2, POSTN, FABP7, CALML3, WWTR1, SFTPC, TSC22D3, ALDH2, ADAMTS1, EPHX2, LY6D, HOPX, CLCA2, FMO2, GADD45B, RFC2, APBA2, SERPINB2, COMT,
AKR1B1, SRPX, INSL4, ALDH3A2, ATP1B3, PARM1, UCHL1, ALDH3A1, APLP2, BMP2, MARCKSL1, ALDH6A1, DHRS11, CHMP4A, TFPI2, SOSTDC1, CEP55, MAP4K4, SUCLG2, AHCYL2, ID1, KRT6A, BUB1, CXCL9, NETO2,
MALL, DLD, DGKD, ARHGAP29, SIK1, FGFR3, ZDHHC11, TMPRSS11E, SPATA20, SLC4A4, SFTPA2, SLC26A3, RBM47, KRT6B, SCEL, MID1, CCDC68, BCAM, COL4A6, ELP5, TPCN1, TOX, MAPKAPK5, FOLR1

Down-regulated or lower (249):
TMEM123, PLA2G2A, IDS, COMP, GAS1, MAN2B1, C3AR1, DCTPP1, RNF130, RSAD2, C3, VPS28, TRIB2, EVI2A, GCH1, ADGRG6, MFAP3L, ZW10, GPM6B, RAB8B, LPAR6, GPSM3, ITGB1BP1, AMPD2, LCN2,
ALCAM, SAMSN1, OAS1, PELO, GPX2, MMP3, PTGER4, LGALS3BP, TFAP2A, FCER1G, ACKR3, CYTIP, CRISP3, WT1, DACT1, HSPA1A, LRRC15, RHOB, ASPN, RAI2, RNF144A, CLDN10, THBS1, ENPP1, RAB32,
TCN1, FDFT1, PRRX1, ADAM12, MX2, RARRES2, CPA3, VNN1, ISYNA1, STAB1, TRPV2, GPR137B, ESYT1, PTGIS, DCN, LY96, DCHS1, CDC42SE1, NELL2, TYROBP, ISG15, VCAM1, PLIN2, EEF1A2, DNAJB4,
MMD, PLK2, ALOX5AP, COL5A1, RGS4, CRP, CD36, MRPL22, SERPINF1, CXCL6, UGT2B28, LYPD1, TNF, SRGN, CEACAM1, IL24, HMOX1, COL15A1, RRS1, F5, BIRC2, CFB, DDIT4, NTAN1, IFI6,
COL11A1, GULP1, CTSK, ADAM10, HLX, PIEZO2, SERPINA7, HTR2B, CBR3, CXCL8, STK10, BCL2A1, RGS10, HSPA8, APOB, PIR, DLK1, TPST2, MYCN, STEAP1, CLC, TNIP1, HSPE1, EMP3, G0S2,
SH2B3, CAMP, REXO2, MEIS1, SFRP4, BIRC3, SCD, CCNI, FPR3, FCGR2B, FADS1, GASK1B, NR4A2, CEMIP, RIPK2, BST2, GREM1, IFI27, CD69, VTCN1, CCN4, SMAD3, THBS2, ANXA1, LAPTM4B,
CEACAM8, MYO1D, KIF2A, HOXB6, MMP11, MMP9, PHLDA1, IGF1, PRKACB, CLEC11A, DEFA4, SQLE, LYZ, MMP8, TNFRSF11B, PDLIM7, KYAT3, GSTM3, SERPINA1, LXN, HSPH1, SCYL2, IFI44, SDC2, GLA,
MEOX1, VKORC1, INSIG1, ASAP1, TDO2, IFIT1, ZMYM2, RPS4Y1, ARPC1B, TM4SF4, UCP2, SPINK1, RNF139, MMP2, BCAS3, HAT1, IL32, CASP4, COL10A1, KRT23, ACVR1, HOXB2, SULF1, CEP57, FABP4,
ATIC, CD200, NCF4, DBN1, EGLN3, DUSP3, LAMP5, PIP, ADAM19, FLRT2, BTG3, ARG1, BEX4, PJA1, PYCARD, LGALS4, ITGA6, IFI44L, RBP4, NMI, NOSIP, TNFAIP6, PLAT, ACTN1, PDGFC,
GCA, RPA3, FBP1, FLNA, PRG2, QPRT, UGCG, CCL20, MAP1LC3B, MFAP5, SLC6A14, NNMT, IL1RAP, BPI, ANXA6, OSBPL8, S100P, MMP7, BGN, RGS19, FADS2, ITGAM, JMJD6, EPYC
